# SBI-0640756_NCI-H2347

Organism: Homo sapiens
Source: Harmonizome dataset Tahoe Therapeutics Tahoe 100M Perturbation Atlas
Set type: drug perturbation
Association: gene-drug perturbation associations by differential expression of gene following drug perturbation
Measurement: gene expression by RNA-seq

SBI-0640756 perturbation in NCI-H2347 cell line (Tahoe Therapeutics)

Increased expression (100):
- WSB1 (WD repeat and SOCS box containing 1)
- SEMA3B (semaphorin 3B)
- PRRC2C (proline rich coiled-coil 2C)
- EGR1 (early growth response 1)
- ZFP36L1 (ZFP36 like 1 zinc finger CCCH-type)
- HSP90AB1 (heat shock protein 90 alpha family class B member 1)
- HSP90B1 (heat shock protein 90 beta family member 1)
- HSP90AA1 (heat shock protein 90 alpha family class A member 1)
- EXT1 (exostosin glycosyltransferase 1)
- IGFBP3 (insulin like growth factor binding protein 3)
- TTC3 (tetratricopeptide repeat domain 3)
- PPP1R15A (protein phosphatase 1 regulatory subunit 15A)
- ZSWIM6 (zinc finger SWIM-type containing 6)
- NFKBIA (NFKB inhibitor alpha)
- DDIT3 (DNA damage inducible transcript 3)
- BOD1L1 (biorientation of chromosomes in cell division 1 like 1)
- SDC4 (syndecan 4)
- RBM25 (RNA binding motif protein 25)
- DSPP (dentin sialophosphoprotein)
- SH3RF1 (SH3 domain containing ring finger 1)
- LAMB3 (laminin subunit beta 3)
- MT2A (metallothionein 2A)
- INTS6 (integrator complex subunit 6)
- RASAL2 (RAS protein activator like 2)
- PHLDB2 (pleckstrin homology like domain family B member 2)
- LOC102724023 (glutamine amidotransferase class 1 domain containing 3B)
- ARHGAP42 (Rho GTPase activating protein 42)
- MYO9A (myosin IXA)
- SRSF11 (serine and arginine rich splicing factor 11)
- HDAC9 (histone deacetylase 9)
- FAM13A (family with sequence similarity 13 member A)
- RCOR1 (REST corepressor 1)
- MAST4 (microtubule associated serine/threonine kinase family member 4)
- CALM1 (calmodulin 1)
- JUN (Jun proto-oncogene, AP-1 transcription factor subunit)
- PAG1 (phosphoprotein membrane anchor with glycosphingolipid microdomains 1)
- PLAUR (plasminogen activator, urokinase receptor)
- BHLHE40 (basic helix-loop-helix family member e40)
- ERO1A (endoplasmic reticulum oxidoreductase 1 alpha)
- JARID2 (jumonji and AT-rich interaction domain containing 2)
- DGKD (diacylglycerol kinase delta)
- NEBL (nebulette)
- PPFIA1 (PPFI scaffold protein A1)
- RPS3 (ribosomal protein S3)
- USP53 (ubiquitin specific peptidase 53)
- HIPK2 (homeodomain interacting protein kinase 2)
- IFI44L (interferon induced protein 44 like)
- KRT19 (keratin 19)
- KIAA1217 (KIAA1217)
- PLEC (plectin)
- TJP1 (tight junction protein 1)
- SRRM2 (serine/arginine repetitive matrix 2)
- LHFPL2 (LHFPL tetraspan subfamily member 2)
- MIDEAS (mitotic deacetylase associated SANT domain protein)
- TMEM117 (transmembrane protein 117)
- NR3C1 (nuclear receptor subfamily 3 group C member 1)
- HLA-B (major histocompatibility complex, class I, B)
- PTK2B (protein tyrosine kinase 2 beta)
- HNRNPH1 (heterogeneous nuclear ribonucleoprotein H1)
- NFAT5 (nuclear factor of activated T cells 5)
- MTCH1 (mitochondrial carrier 1)
- SPSB1 (splA/ryanodine receptor domain and SOCS box containing 1)
- RYBP (RING1 and YY1 binding protein)
- TRIP11 (thyroid hormone receptor interactor 11)
- AKAP9 (A-kinase anchoring protein 9)
- ATG13 (autophagy related 13)
- FHIT (fragile histidine triad diadenosine triphosphatase)
- CLIC4 (CLIC family member 4)
- KTN1 (kinectin 1)
- RAD51B (RAD51 paralog B)
- RABGEF1 (RAB guanine nucleotide exchange factor 1)
- ACSL4 (acyl-CoA synthetase long chain family member 4)
- RASA2 (RAS p21 protein activator 2)
- SERTAD2 (SERTA domain containing 2)
- GALNT3 (polypeptide N-acetylgalactosaminyltransferase 3)
- ENO2 (enolase 2)
- HOMER1 (homer scaffold protein 1)
- PRAG1 (PEAK1 related, kinase-activating pseudokinase 1)
- ARHGAP5 (Rho GTPase activating protein 5)
- CHMP1B (charged multivesicular body protein 1B)
- ITPR3 (inositol 1,4,5-trisphosphate receptor type 3)
- LRRFIP1 (LRR binding FLII interacting protein 1)
- SGMS2 (sphingomyelin synthase 2)
- SNX9 (sorting nexin 9)
- RBFOX2 (RNA binding fox-1 homolog 2)
- HGS (hepatocyte growth factor-regulated tyrosine kinase substrate)
- DCBLD2 (discoidin, CUB and LCCL domain containing 2)
- TARS3 (threonyl-tRNA synthetase 3)
- STK10 (serine/threonine kinase 10)
- DZIP3 (DAZ interacting zinc finger protein 3)
- ZRANB1 (zinc finger RANBP2-type containing 1)
- BRD2 (bromodomain containing 2)
- ICA1 (islet cell autoantigen 1)
- DST (dystonin)
- CAMSAP2 (calmodulin regulated spectrin associated protein family member 2)
- BICD1 (BICD cargo adaptor 1)
- MAP3K15 (mitogen-activated protein kinase kinase kinase 15)
- TUT4 (terminal uridylyl transferase 4)
- CRYBG3 (crystallin beta-gamma domain containing 3)
- STK38L (serine/threonine kinase 38 like)

Decreased expression (100):
- FN1 (fibronectin 1)
- GAPDH (glyceraldehyde-3-phosphate dehydrogenase)
- ACTG1 (actin gamma 1)
- YWHAZ (tyrosine 3-monooxygenase/tryptophan 5-monooxygenase activation protein zeta)
- TMSB4X (thymosin beta 4 X-linked)
- FNDC3B (fibronectin type III domain containing 3B)
- UBC (ubiquitin C)
- TMSB10 (thymosin beta 10)
- S100A6 (S100 calcium binding protein A6)
- GPRC5A (G protein-coupled receptor class C group 5 member A)
- TPT1 (tumor protein, translationally-controlled 1)
- TM4SF1 (transmembrane 4 L six family member 1)
- POTEF (POTE ankyrin domain family member F)
- PTK2 (protein tyrosine kinase 2)
- RPS23 (ribosomal protein S23)
- UBE2H (ubiquitin conjugating enzyme E2 H)
- RPLP1 (ribosomal protein lateral stalk subunit P1)
- FTL (ferritin light chain)
- ANXA2 (annexin A2)
- RPL8 (ribosomal protein L8)
- RPL34 (ribosomal protein L34)
- RPLP0 (ribosomal protein lateral stalk subunit P0)
- NPEPPS (aminopeptidase puromycin sensitive)
- LPP (LIM domain containing preferred translocation partner in lipoma)
- CANX (calnexin)
- FBXO32 (F-box protein 32)
- RPS24 (ribosomal protein S24)
- RPL23 (ribosomal protein L23)
- CD55 (CD55 molecule (Cromer blood group))
- RPL35A (ribosomal protein L35a)
- RPS6 (ribosomal protein S6)
- RAB11FIP1 (RAB11 family interacting protein 1)
- TPM4 (tropomyosin 4)
- RHOA (ras homolog family member A)
- CD2AP (CD2 associated protein)
- HMGA1 (high mobility group AT-hook 1)
- TSC22D2 (TSC22 domain family member 2)
- P4HA1 (prolyl 4-hydroxylase subunit alpha 1)
- RPL32 (ribosomal protein L32)
- RPS8 (ribosomal protein S8)
- CCND1 (cyclin D1)
- RPLP2 (ribosomal protein lateral stalk subunit P2)
- RAD21 (RAD21 cohesin complex component)
- RACK1 (receptor for activated C kinase 1)
- PGK1 (phosphoglycerate kinase 1)
- RPS13 (ribosomal protein S13)
- NPM1 (nucleophosmin 1)
- ZFAND3 (zinc finger AN1-type containing 3)
- KDM2A (lysine demethylase 2A)
- RPL15 (ribosomal protein L15)
- TMBIM6 (transmembrane BAX inhibitor motif containing 6)
- VIM (vimentin)
- S100A10 (S100 calcium binding protein A10)
- TMEM123 (transmembrane protein 123)
- LGALS3 (galectin 3)
- KRT18 (keratin 18)
- HIF1A (hypoxia inducible factor 1 subunit alpha)
- AHNAK (AHNAK nucleoprotein)
- RPL11 (ribosomal protein L11)
- RPL12 (ribosomal protein L12)
- RPS25 (ribosomal protein S25)
- PABPC1 (poly(A) binding protein cytoplasmic 1)
- RAB1A (RAB1A, member RAS oncogene family)
- KRT7 (keratin 7)
- CD109 (CD109 molecule)
- TANC2 (tetratricopeptide repeat, ankyrin repeat and coiled-coil containing 2)
- ZNF292 (zinc finger protein 292)
- MYOF (myoferlin)
- SEC31A (SEC31 homolog A, COPII component)
- ARID4B (AT-rich interaction domain 4B)
- LMNA (lamin A/C)
- RAI14 (retinoic acid induced 14)
- RPL27A (ribosomal protein L27a)
- EIF1 (eukaryotic translation initiation factor 1)
- GNB1 (G protein subunit beta 1)
- OSBPL3 (oxysterol binding protein like 3)
- ZNF207 (zinc finger protein 207)
- MCU (mitochondrial calcium uniporter)
- STAT1 (signal transducer and activator of transcription 1)
- LY6E (lymphocyte antigen 6 family member E)
- CSTB (cystatin B)
- EIF4G2 (eukaryotic translation initiation factor 4 gamma 2)
- IQGAP1 (IQ motif containing GTPase activating protein 1)
- TMEM263 (transmembrane protein 263)
- DEK (DEK proto-oncogene)
- TRIO (trio Rho guanine nucleotide exchange factor)
- FNIP1 (folliculin interacting protein 1)
- HNRNPU (heterogeneous nuclear ribonucleoprotein U)
- SQSTM1 (sequestosome 1)
- RPS15 (ribosomal protein S15)
- MICAL3 (microtubule associated monooxygenase, calponin and LIM domain containing 3)
- ITCH (itchy E3 ubiquitin protein ligase)
- SLMAP (sarcolemma associated protein)
- LMO7 (LIM domain 7)
- RBPJ (recombination signal binding protein for immunoglobulin kappa J region)
- PPDPF (pancreatic progenitor cell differentiation and proliferation factor)
- RPL7A (ribosomal protein L7a)
- KRT8 (keratin 8)
- MYO6 (myosin VI)
- SEPTIN11 (septin 11)
